PANK1
Homo sapiens, CM4AI KOLF21J CRISPRi Gene Perturbation Atlas, Harmonizome

Up-regulated genes (245):
IL16, PLET1, XKR3, ITIH6, KLK4, PPP1R42, TNFAIP3, TIMM17B, FHOD1, ARPC4, MDH1B, CXCL16, OPTC, CLDN23, TMEM109, PMCH, CCNB3, NGF, CYP4Z1, FRMPD2, CRYBB2, DEFB134, FAM209A, SS18L2, GPRASP3,
SELPLG, SLC25A5, SLC22A1, TMEM236, ANKRD65, TRPC4AP, CIMIP5, ETFBKMT, LDLRAD2, SPAM1, LTV1, RANBP3L, BHLHE40, WWC2, PHOSPHO1, OPLAH, LPIN1, RPS18, RNF41, ATG4A, PGAM2, IFT70A, GNRH2, TM4SF18, AADACL3,
MTUS1, ZNF471, OPRL1, DHRS11, LRATD1, MYL7, B3GNT9, ADCK5, H2BC3, ODR4, ASPG, GABRA1, PCDHGA2, TEX11, BTD, CDPF1, C2orf66, TFPI, IDUA, TMPPE, TRMT61A, CD38, SLC6A20, DNAJC28, CIMAP2,
ZFP92, ELAPOR1, PXDC1, OVOL3, PGBD4, CST6, RTBDN, IFIT2, ENPP4, CLDN34, TAFA3, COLEC10, PABPC1L2A, HSPB2, PRPH2, GLI2, GREM1, SYNE4, NANOS3, ANKRD17, CTDSP2, PANO1, NBPF14, ZNF491, GNRH1,
RGN, NXPH4, PHETA1, VHL, ATP13A4, GSC, PPP1R1B, DNAI7, DDX53, HMX2, ENTPD6, CHRNB3, LCP1, BOP1, PDE6A, RAB44, RPS5, IKZF3, PDE6C, GOLGA7B, MND1, ANO3, TSNAXIP1, DNAAF3, H3C14,
FOXD1, FKBP8, SLC22A7, GALR3, MFF, URM1, SLC27A5, CFAP99, YAF2, KCTD18, RPL7L1, HLA-DPA1, GOLGA6C, SGCG, CORO1C, HPX, CLSTN2, WAS, LARP1B, CIST1, HNF1B, CLIP4, C2CD4C, TPPP2, RHPN1,
SULT2B1, PRDM1, C1orf53, LAMB3, SNAI2, ABTB1, DBNDD2, ETV2, KLK2, ABL2, KCNIP2, LY96, ST8SIA1, KLLN, ICAM4, OR52N2, EIF4E1B, HAPLN1, CD247, MUCL3, RNASE4, CYP4A22, SPMIP3, ZNF319, LRRC32,
H4C14, RIMBP2, BTBD19, RAB42, CLP1, SOX10, ZDHHC11B, KCNS1, ASIC4, FERMT3, CNTF, KCNA2, LIPH, NPPC, CLIC2, CDHR4, RBMXL1, HID1, HTR4, HOMEZ, EBF2, TET3, DNAH12, CBLN1, FAM221B,
MANEAL, CYP2E1, WFDC1, MMD, C1QTNF7, ANKRD55, TBX4, DOK2, ZFP90, RFPL2, C8orf76, KLHDC1, CRTAM, CFAP61, MSX2, COL11A2, GRIN1, ACSM1, PLA2G4B, SDF2L1, RAP1GAP, RCHY1, SHE, MTPN, SMIM22,
DGAT2, MTMR11, LOX, SMIM38, SNTN, TEX101, RSPH1, GABBR1, SACK1B, EPHA3, CCSAP, SYT5, HBG2, GYPC, SHC2, OLFML3, ASB5, LGALS14, C22orf31, PLEKHD1
